Organism: Homo sapiens
Source: Enrichr library LINCS L1000 Chem Pert
Set type: genes differentially expressed after treatment with a drug or compound
Resource: https://clue.io/

Up-regulated or higher (139):
- AASS (aminoadipate-semialdehyde synthase)
- ACTG1 (actin gamma 1)
- ADAM10 (ADAM metallopeptidase domain 10)
- ADAM23 (ADAM metallopeptidase domain 23)
- ADH5 (alcohol dehydrogenase 5 (class III), chi polypeptide)
- AGK (acylglycerol kinase)
- AHSA1 (activator of HSP90 ATPase activity 1)
- ALDH3A1 (aldehyde dehydrogenase 3 family member A1)
- ALDOB (aldolase, fructose-bisphosphate B)
- AMT (aminomethyltransferase)
- AMZ2 (archaelysin family metallopeptidase 2)
- ANKRA2 (ankyrin repeat family A member 2)
- ANKRD12 (ankyrin repeat domain 12)
- ANP32A (acidic nuclear phosphoprotein 32 family member A)
- AP1M2 (adaptor related protein complex 1 subunit mu 2)
- AP2S1 (adaptor related protein complex 2 subunit sigma 1)
- APBB2 (amyloid beta precursor protein binding family B member 2)
- APEH (acylaminoacyl-peptide hydrolase)
- APOE (apolipoprotein E)
- ARHGEF3 (Rho guanine nucleotide exchange factor 3)
- ARPC2 (actin related protein 2/3 complex subunit 2)
- ASRGL1 (asparaginase and isoaspartyl peptidase 1)
- ASXL2 (ASXL transcriptional regulator 2)
- ATG9A (autophagy related 9A)
- ATP11A (ATPase phospholipid transporting 11A)
- ATP2C1 (ATPase secretory pathway Ca2+ transporting 1)
- ATP6V1E1 (ATPase H+ transporting V1 subunit E1)
- AZGP1P1 (AZGP1 pseudogene 1)
- BATF (basic leucine zipper ATF-like transcription factor)
- BCAN (brevican)
- BNC2 (basonuclin zinc finger protein 2)
- BSPRY (B-box and SPRY domain containing)
- BTD (biotinidase)
- BTN3A3 (butyrophilin subfamily 3 member A3)
- C11ORF48
- C1QA (complement C1q A chain)
- C6orf62 (chromosome 6 open reading frame 62)
- CAPZA2 (capping actin protein of muscle Z-line subunit alpha 2)
- CASKIN2 (CASK interacting protein 2)
- CASP1 (caspase 1)
- CASP10 (caspase 10)
- CASP6 (caspase 6)
- CCDC106 (coiled-coil domain containing 106)
- CCDC22 (CCC complex scaffolding subunit CCDC22)
- CCKAR (cholecystokinin A receptor)
- CCL25 (C-C motif chemokine ligand 25)
- CCR3 (C-C motif chemokine receptor 3)
- CCR9 (C-C motif chemokine receptor 9)
- CD40 (CD40 molecule)
- CD80 (CD80 molecule)
- CD81 (CD81 molecule)
- CDC40 (cell division cycle 40)
- CDHR1 (cadherin related family member 1)
- CDK12 (cyclin dependent kinase 12)
- CENPI (centromere protein I)
- CGGBP1 (CGG triplet repeat binding protein 1)
- CHRNA9 (cholinergic receptor nicotinic alpha 9 subunit)
- CLN3 (CLN3 lysosomal/endosomal transmembrane protein, battenin)
- COL1A1 (collagen type I alpha 1 chain)
- CRBN (cereblon)
- CREB1 (cAMP responsive element binding protein 1)
- CREB3L1 (cAMP responsive element binding protein 3 like 1)
- CROCC (ciliary rootlet coiled-coil, rootletin)
- CTBP1 (C-terminal binding protein 1)
- CYLD (CYLD lysine 63 deubiquitinase)
- DAP (death associated protein)
- DDX18 (DEAD-box helicase 18)
- DICER1 (dicer 1, ribonuclease III)
- DNAI2 (dynein axonemal intermediate chain 2)
- DNASE1L1 (deoxyribonuclease 1 like 1)
- DSG2 (desmoglein 2)
- DTL (denticleless E3 ubiquitin protein ligase adapter)
- EDEM3 (ER degradation enhancing alpha-mannosidase like protein 3)
- ELAVL1 (ELAV like RNA binding protein 1)
- EP300 (EP300 lysine acetyltransferase)
- EPHA3 (EPH receptor A3)
- EPOR (erythropoietin receptor)
- EPS8L1 (EPS8 signaling adaptor L1)
- ERG (ETS transcription factor ERG)
- ERGIC3 (ERGIC and golgi 3)
- ERLIN1 (ER lipid raft associated 1)
- ESD (esterase D)
- FAM149B1 (family with sequence similarity 149 member B1)
- FN1 (fibronectin 1)
- FOXC2 (forkhead box C2)
- FOXRED2 (FAD dependent oxidoreductase domain containing 2)
- GAPDH (glyceraldehyde-3-phosphate dehydrogenase)
- GAS2 (growth arrest specific 2)
- GJB5 (gap junction protein beta 5)
- GPC1 (glypican 1)
- GPR22 (G protein-coupled receptor 22)
- H2AC11 (H2A clustered histone 11)
- HDC (histidine decarboxylase)
- HEBP1 (heme binding protein 1)
- HEMK1 (HemK methyltransferase 1, mitochondrial release factors N(5)-glutamine)
- HGFAC (HGF activator)
- HLF (HLF transcription factor, PAR bZIP family member)
- HLTF (helicase like transcription factor)
- HNRNPM (heterogeneous nuclear ribonucleoprotein M)
- HOMER2 (homer scaffold protein 2)
- HSP90B1 (heat shock protein 90 beta family member 1)
- HSPH1 (heat shock protein family H (Hsp110) member 1)
- ICAM3 (intercellular adhesion molecule 3)
- IGHM (immunoglobulin heavy constant mu)
- INPP5D (inositol polyphosphate-5-phosphatase D)
- INTS3 (integrator complex subunit 3)
- JPT2 (Jupiter microtubule associated homolog 2)
- KLHL21 (kelch like family member 21)
- LOXL1 (lysyl oxidase like 1)
- LYRM1 (LYR motif containing 1)
- MAIP1 (matrix AAA peptidase interacting protein 1)
- MNAT1 (MNAT1 component of CDK activating kinase)
- MPC2 (mitochondrial pyruvate carrier 2)
- NALF2 (NALCN channel auxiliary factor 2)
- NREP (neuronal regeneration related protein)
- NTRK2 (neurotrophic receptor tyrosine kinase 2)
- NUSAP1 (nucleolar and spindle associated protein 1)
- P4HA2 (prolyl 4-hydroxylase subunit alpha 2)
- PHGDH (phosphoglycerate dehydrogenase)
- PMM2 (phosphomannomutase 2)
- PTK2B (protein tyrosine kinase 2 beta)
- RBMX (RNA binding motif protein X-linked)
- SH3BP5 (SH3 domain binding protein 5)
- SLC27A3 (solute carrier family 27 member 3)
- SMC1A (structural maintenance of chromosomes 1A)
- SORBS3 (sorbin and SH3 domain containing 3)
- SPEN (spen family transcriptional repressor)
- STIMATE (STIM activating enhancer)
- SYK (spleen associated tyrosine kinase)
- SYNGR3 (synaptogyrin 3)
- TCERG1 (transcription elongation regulator 1)
- TMEM258 (transmembrane protein 258)
- TSPAN3 (tetraspanin 3)
- UBQLN2 (ubiquilin 2)
- VAV3 (vav guanine nucleotide exchange factor 3)
- VWA7 (von Willebrand factor A domain containing 7)
- XPNPEP2 (X-prolyl aminopeptidase 2)
- XYLB (xylulokinase)
- ZNF586 (zinc finger protein 586)

Down-regulated or lower (59):
- PLCB3 (phospholipase C beta 3)
- NRIP3 (nuclear receptor interacting protein 3)
- DPT (dermatopontin)
- OXCT1 (3-oxoacid CoA-transferase 1)
- CRYZ (crystallin zeta)
- MPP3 (MAGUK p55 scaffold protein 3)
- RECK (reversion inducing cysteine rich protein with kazal motifs)
- COPS8 (COP9 signalosome subunit 8)
- CCKBR (cholecystokinin B receptor)
- SEC61A2 (SEC61 translocon subunit alpha 2)
- DTNA (dystrobrevin alpha)
- NOS3 (nitric oxide synthase 3)
- OPRM1 (opioid receptor mu 1)
- BCAR3 (BCAR3 adaptor protein, NSP family member)
- SLC26A1 (solute carrier family 26 member 1)
- GFPT1 (glutamine--fructose-6-phosphate transaminase 1)
- OAZ2 (ornithine decarboxylase antizyme 2)
- AGXT (alanine--glyoxylate aminotransferase)
- AURKA (aurora kinase A)
- KRT31 (keratin 31)
- CD14 (CD14 molecule)
- DDX3X (DEAD-box helicase 3 X-linked)
- NPRL3 (NPR3 like, GATOR1 complex subunit)
- TP53BP1 (tumor protein p53 binding protein 1)
- KIF3B (kinesin family member 3B)
- PTPRF (protein tyrosine phosphatase receptor type F)
- CPSF7 (cleavage and polyadenylation specific factor 7)
- ALDH9A1 (aldehyde dehydrogenase 9 family member A1)
- NR4A3 (nuclear receptor subfamily 4 group A member 3)
- CEP164 (centrosomal protein 164)
- ALDOA (aldolase, fructose-bisphosphate A)
- PPFIBP2 (PPFIB scaffold protein 2)
- LAMB4 (laminin subunit beta 4)
- SPAG7 (sperm associated antigen 7)
- CLEC1B (C-type lectin domain family 1 member B)
- PGRMC1 (progesterone receptor membrane component 1)
- HAVCR1 (hepatitis A virus cellular receptor 1)
- BABAM2 (BRISC and BRCA1 A complex member 2)
- GAPDH (glyceraldehyde-3-phosphate dehydrogenase)
- PPIA (peptidylprolyl isomerase A)
- COPS7B (COP9 signalosome subunit 7B)
- IGHM (immunoglobulin heavy constant mu)
- PAGR1 (PAXIP1 associated glutamate rich protein 1)
- GATA3 (GATA binding protein 3)
- TRAM2 (translocation associated membrane protein 2)
- HOXD3 (homeobox D3)
- SNTB2 (syntrophin beta 2)
- NUS1P3 (NUS1 pseudogene 3)
- HESX1 (HESX homeobox 1)
- SYNRG (synergin gamma)
- CD82 (CD82 molecule)
- DYNC1LI2 (dynein cytoplasmic 1 light intermediate chain 2)
- PTPRA (protein tyrosine phosphatase receptor type A)
- WASF3 (WASP family member 3)
- TM4SF1 (transmembrane 4 L six family member 1)
- LSR (lipolysis stimulated lipoprotein receptor)
- CDC42 (cell division cycle 42)
- MAPKAPK2 (MAPK activated protein kinase 2)
- MTCL1 (microtubule crosslinking factor 1)

Set: CPC020 HT29 6H-BRD-A49848186-10.0
